Organism: Rattus norvegicus
Source: Enrichr library DrugMatrix
Set type: genes differentially expressed in rat or human cells and tissues after a compound
Resource: https://ntp.niehs.nih.gov/drugmatrix/

Up-regulated or higher (296):
Abca2, Abcc4, Abhd14b, Acaa2, Acat1, Acox1, Acsl3, Acsm2, Adora3, Auh, Agxt2, Ahcy, Alas2, Alcam, Alox15, Anp32e, Anpep, Araf, Arf4, Atp5mc1, Atp5mc3, Atp5po, Atp6ap2, Atp6v0b, Baat,
Babam2, Banf1, Bckdk, Bri3, Bsg, Btf3, C13h1orf116, Camk2n1, Cavin1, Cbx6, Ccni, Cdc42bpb, Cdo1, Cela1, Chmp5, Chst10, Cisd1, Clcn1, Cltc, Cmpk1, Cnppd1, Cnpy3, Col4a1, Col4a5, Cox14,
Cpt1a, Crat, Cstb, Ctbp1, Ctdsp1, Cth, Ctsf, Ctsh, Cubn, Cul3, Cxxc5, Cyb5a, Cycs, Cyp4a8, Dab2ip, Dcxr, Dgkg, Dhrs11, Dhtkd1, Dio1, Dnpep, Dram2, Dsp, Echdc2, Efr3a,
Emc3, Epcam, Ephx1, Ephx2, Ergic1, Esd, Exosc5, Fat1, Fbln5, Fhl1, Folr1, Fth1, Gclc, Gclm, Gdi2, Ggh, Ghdc, Glod5, Glul, Glyatl2, Golga7, Gpx3, Gstp1, Haao, Hadh,
Hand1, Hcfc1r1, Hfe, HIAT1, Hibadh, Hk1, Hmox1, Hpn, Hprt1, Hrg, Hsbp1, Hspa8, Id3, Immt, Ing4, Inhbe, Isyna1, Ivns1abp, Jade1, Kansl3, Kcnt1, Kdelr1, Kgd4, Khk, Kiaa1191,
Kmo, Kmt5a, Krt7, Larp4b, Ldha, Ldhal1, Ldhb, Lhpp, LOC100125365, LOC103690178, LOC302085, LOC494529, Lrp1, Lrp2, Lsm14a, Ltap1, Maf, Maf1, Map3k12, Marchf6, Mbd3, Mccc1, Me1, Mgat3, Mgp,
Micos10, Mif, Minpp1, Mllt6, Mmrn2, Mpc1, Mpp1, Mrpl16, Mrps5, Msrb1, Mtarc2, Myh9, Nat8f3, Ndufb11, Ndufb5, Ndufs7, Niban2, Nlgn2, Nnt, Nptxr, Nr0b2, Nr1d2, Nr2f2, Nubp1, Osgin1,
Oxa1l, Pabir1, Palm2akap2, Papss1, Park7, Pbld1, Pccb, Pck1, Pcmtd2, Pdk2, Pecr, Pef1, Perp, Pfdn1, Phb2, Plbd2, Plec, Plpp2, Popdc2, Ppp1ca, Ppp1cb, Ppp1r1b, Ppp2ca, Prkar2a, Prkra,
Prodh1, Prph, Psmb7, Ptcd3, Pum2, Pyroxd2, Rab29, Rai14, Rap1gap, Rarres2, Rbbp7, Rbm39, Reck, Retsat, RGD1564906, Rhoa, Rhoc, Rmnd5a, Rnf10, Rnf5, Rpl10a, Rpl23, Rps15, Rps17, Rps3a,
Rpsa, Sars1, Scn4a, Scoc, Sdhb, Sec11a, Selenbp1, Selenof, Selenop, Selenow, Serping1, Sf3b2, Sgta, Shank3, Slc22a2, Slc3a1, Slc48a1, Slc4a4, Slu7, Smagp, Smim14, Snw1, Snx2, Snx3, Snx33,
Son, Sorbs1, Sostdc1, Spon1, Spred2, Srsf5, Stard7, Stmp1, Sypl1, Tagln2, Thnsl2, Tjp1, Tmcc2, Tmem205, Tmem256, Tmt1a, Tns1, Top1, Tor1aip1, Tpt1, Trappc2, Trim28, Trim3, Triobp, Tubb4b,
Txn1, Txndc15, Uba2, Ube2b, Ube2j2, Ubl3, Ubr4, Ubr5, Uqcrc2, Uso1, Uty, Vegfa, Wls, Wnk4, Xylb, Ybx3, Ypel3, Zc3h7b, Zfand6, Zfp469, Zmynd8

Down-regulated or lower (304):
Aadat, Abhd17c, Acaa1b, Acadvl, Acly, Acsl4, Acta2, Acy1, Add3, Adipor2, Aif1, Aifm1, Akr1a1, Akr7a3, Aldh6a1, Amfr, Anapc5, Ankrd13c, Anxa1, Ap2m1, Apoe, Apoo, Aqp7, Arhgef18, Arl1,
Arl2bp, Armc10, Aspa, Atp1b1, Atp5f1a, Atp5f1d, Atp5mc2, Atp5mf, Atp5pb, Atp6v1a, Atp6v1c1, Atrnl1, Bach1, Bag3, Bckdhb, Bkgd, Bmal1, Btg2, C1h11orf58, C1qa, Cacul1, Calm3, Cavin3, Cbs, Ccn2,
Cd63, Cd74, Cdc42, Ces1c, Cfl1, Ciapin1, Cidea, Cisd3, Clta, Cltrn, Cmc1, Cnot7, Col6a3, Commd8, Comt, Copz1, Coq7, Cotl1, Cox5a, Cryab, Crym, Csad, Ctss, Cx3cl1, Cxcl12,
Cyb5b, Cyp2e1, Dao, Ddit4l, Defb1, Dennd6a, Depp1, Dnajc3, Dpp4, Dpp7, Dstn, Dus1l, Dusp2, Dusp3, Dusp7, Echdc1, Eci3, Eef1b2, Eef2, Ehd1, Eif2s1, Eif4g2, Eif5, Erp29, Etfb,
Etnk1, Ezr, Fahd1, Fahd2a, Fam162a, Fam20c, Fam98a, Fbp1, Fh, Fmo1, Fos, G0s2, G6pc1, Gadd45a, Gal, Galnt11, Gatm, Gbe1, Gc, Gnb1, Gng13, Gpm6a, Grhpr, Gsta2, Gsta3,
Gstt3, Gucy1b2, H1f0, Hao2, Hnrnpm, Hsd11b2, Hspa4, Hspa5, Hspbap1, Hspe1, Iah1, Ibsp, Id2, Id4, Igsf11, Ipmk, Irf7, Itm2c, Itpa, Jun, Klc1, Klc2, Klk1b3, Kmt5c, Lactb2,
Lamp1, Lgalsl, LOC690109, Lrpprc, Lyz2, Macrod1, Mdh1, Mdh2, Med1, Mgmt, Mmp14, Mrfap1, Mrpl15, Mrpl27, Mrpl28, Msmo1, Ndrg1, Ndufa10l1, Ndufa3, Ndufaf8, Ndufb10, Ndufb7, Ndufb8, Ndufs2, Ndufv2,
Nedd8, Net1, Nfe2l2, Nit1, Nme2, Npc2, Nsa2, Nudt16l1, Odc1, Ola1, Ostf1, Pacc1, Parp16, Pdia3, Pebp1, Per1, Pgam1, Pgk1, Pitpnb, Pklr, Plac8, Plau, Pmpca, Pnrc1, Podxl,
Ppa1, Ppp2cb, Prodh2, Prps1, Prr13, Psat1, Psma4, Psmb3, Psmd2, Psmd6, Psme1, Psph, Pth2r, Pts, Pttg1ip, Rab11a, Rab11fip3, Rab17, Rab2b, Rack1, Raly, Ran, Rbp1, RGD1565157, Rheb,
Rida, Rin2, Rnaset2, Rpl10, Rpl21, Rpl32, Rpl6, Rps11, Rps20, Rps6, RT1-Da, S100a4, Sae1, Samm50, Serp1, Sert1, Slc16a1, Slc25a10, Slc25a25, Slc25a3, Slc25a30, Slc25a4, Slc29a3, Slc35b4, Slc3a2,
Slc7a12, Smad5, Sod1, Sparc, Spp1, Spp2, Srgn, Srrm2, Stat3, Sub1, Suclg1, Sult1c2a, Sumo3, Swi5, Tagln, Taldo1, Tardbp, Tbca, Tcp1, Tff3, Tfrc, Tgm2, Tgoln2, Tmed7, Tmem134,
Tmem14c, Tmem252, Tmlhe, Tob2, Trappc6a, Trim35, Trir, Tsc22d1, Tst, Txnip, Tyrobp, Ubqln1, Uck1, Ucp1, UGT1A6, Unc50, Upb1, Uqcrh, Urod, Wbp1l, Wdr1, Wfdc2, Xpo7, Ybx1, Zdhhc16,
Zfp354a, Zfp36, Zfp36l1, Zfx

Gene set: 3-Chloroaniline-200 mg/kg in CMC-Rat-Kidney-5d
